# CPC020 A375 6H-BRD-K16533489-10.0

Organism: Homo sapiens
Source: Enrichr library LINCS L1000 Chem Pert
Set type: genes differentially expressed after treatment with a drug or compound
Resource: https://clue.io/

Up-regulated or higher (117):
ADCYAP1, ADH5, AGO2, AK2, AKR1B1, ALDH3A2, ALG8, AMDHD2, ANKRD10, AP2S1, APBA1, APOE, APOOL, AQP1, ARHGAP33, ARHGAP35, ARRB2, ART1, ASRGL1, ATP11A, ATP1A1, ATP2C1, ATXN10, ATXN7L1, AURKA,
BBX, BCLAF1, BCR, BSPRY, C5, CACNG5, CAMSAP1, CARMIL1, CCL25, CCND1, CCR9, CD44, CDK11A, CDKN1C, CEP83, CERS4, CFH, CHMP4A, CLDN7, CNGB3, CNTN1, COCH, COIL, COPZ2, CORIN,
CPS1, CTF1, CTRB2, CYLD, DCTD, DGCR11, DHRS7, DICER1, DLEC1, DPM2, DR1, DUSP5, EDEM3, EMC7, EN1, EPOR, ESR1, EZH1, FAIM, FAM149B1, FBXL12, FOXC2, FTSJ1, FZD1, GDI2,
GHITM, GLP2R, GTF2H2B, GYS1, HEG1, HEMK1, HNF4G, HNRNPAB, HOMER2, HSD17B11, HSP90B1, HSPH1, IGFBP1, IGHM, JPT2, KLHL21, LAP3, LOXL3, MNAT1, MPC2, NOP14-AS1, NREP, OTOF, PHGDH, PHKB,
PLXDC1, PLXNA1, POLD4, POLE2, PTK2B, REG1CP, RITA1, SIRT3, SMIM8, SYK, UBE2C, UTP14A, VWA7, XBP1, YJU2, ZC3H7B, ZNF586

Down-regulated or lower (24):
ALDH4A1, ALMS1, ASCL1, ATP6V0C, BCLAF1, CARD10, CHN2, COPB2, COX7C, CYP2E1, DTNB, DYRK1B, EID1, EXOG, GZMK, IGF2R, IGFALS, ITCH, ITGA8, LAX1, LINC01565, POP4, PUF60, RAB27A
